Organism: Mus musculus
Source: Enrichr library RNAseq Automatic GEO Signatures Mouse
Set type: genes differentially expressed between conditions of a GEO RNA-seq study

Up-regulated or higher (250):
1700067K01Rik, 3110067C02Rik, 4930431P19Rik, 5830454E08Rik, 9330151L19Rik, AC182748.2, Acot11, Adarb1, Adcy1, Adnp2, Afdn, Aff1, Afg3l2, Ahctf1, Akap19, Aldh7a1, Ank, Ank3, Ankhd1, Arfgef3, Arhgap26, Arid3b, Arpc5l, Asphd2, Atg12,
Atp10a, Atp2b4, Atp9b, AW554918, Baz1b, Bcl9, Bdh2, Brf1, Btaf1, Btc, C2cd3, Castor2, Catsper2, Cbfa2t3, Ccnt1, Ccnt2, Cd55, Cers4, Chn1, Chst10, Cnst, Cpeb2, Cramp1, Crtc2, Crtc3,
Cux1, D5Ertd579e, Dcp2, Degs2, Dennd1a, Dennd3, Dhtkd1, Dhx32, Dido1, Dlc1, Dnaaf9, Dock3, Dock4, Dynlt3, Eepd1, Efemp1, Efemp2, Efr3b, Eif2ak4, Eml3, Epc1, Ermp1, Esr1, Etl4, Evl,
Exd1, Fam135a, Fam13b, Fbxl16, Fbxl2, Fer1l5, Fgfr2, Filip1, Frk, Fuz, Fv1, Gabpb1, Glis3, Glul, Gm19426, Gm21769, Gm26992, Gm9958, Gnal, Gpat3, Gpr37, Gramd4, Grb10, Gtf3c4, H2bc21,
Hapln4, Hars2, Hdhd5, Hmcn1, Hnrnph3, Hoxa4, Hsd11b1, Idua, Ifit3, Il18bp, Ino80c, Ino80d, Kank1, Kdm3b, Krit1, Krt10, Leng8, Lgmn, Lhfpl1, Lrfn3, Lurap1l, Mageh1, Magi2, Magix, Malt1,
Map3k2, Map3k4, Map3k8, Mapk1ip1, Mapkbp1, Mbd1, Mbd2, Mcoln3, Med23, Meis3, Mib1, Mid1, Mims1, Mlh3, Atr, Mmp16, Mocos, Mpc1, Msantd1, Mthfd2l, Mtmr11, Myrip, N4bp2l1, Napg, Ncoa2,
Ndst1, Nin, Nmt2, Npat, Nrp2, Ntng2, Palld, Pals1, Pard3b, Pard6g, Paxip1, Pcdhac2, Pcdhb20, Pcdhga1, Pcdhgc5, Pcf11, Pde3b, Pdpk1, Pkp4, Plekhm1, Pnma2, Pot1b, Ppil4, Ppp1r26, Prdx4,
Prelid3a, Prkaa2, Prob1, Prox1, Prrg1, Psg16, Pmp22, Pxmp4, Qpct, Rac1, Ranbp17, Rbm43, Reep5, Riok3, Rmc1, Rnf123, Rnf14, Rock1, Rprd1a, Rxrg, Sdc3, Sema7a, Sgpp1, Sh3rf3, Slc43a2,
Slc49a4, Slc66a1, Slc8b1, Smarcc2, Snx32, Spag1, Spire1, Srgap2, Ss18, Stard9, Stk35, Sv2a, Synj2, Tafa5, Tcte2, Tesk2, Tfap2b, Thap3, Tmed8, Tmem161b, Tmem221, Tmem80, Tox3, Tpcn1, Trappc8,
Trim56, Trnp1, Tshz1, Tslp, Tubgcp4, Tysnd1, Ubl7, Vangl1, Vill, Vsig10, Wdfy3, Xaf1, Zdhhc13, Zdhhc2, Zeb1, Zfc3h1, Zfp217, Zfp236, Zfp318, Zfp568, Zfp770, Zfp944, Zhx3, Zkscan3, Zwint

Down-regulated or lower (250):
1700123O20Rik, Aatk, Abcc1, Acacb, Acadvl, Acvrl1, Adgre5, Adgrg1, Akr1b10, Akr1b8, Ano3, Anxa4, Ap3m1, Aqp1, Arf1, Arf4, Asah1, Asxl3, Atp6v0d2, Atp8a1, Bcan, Bcat1, Bend4, Bin3, Cadm4,
Calu, Camk2g, Capn6, Castor1, Ccar2, Ccdc91, Cdip1, Cdk5rap3, Cela1, Cemip, Cfap57, Cldnd1, Cln5, Cnih1, Cobl, Col12a1, Col4a1, Col4a2, Commd6, Copg1, Cpox, Cracd, Crip2, Crlf1, Dera,
Dhrs1, Dtx3l, Eaf1, Ecd, Ece1, Elavl2, Elp3, Emb, Entrep1, Epas1, Ephb2, Esrp1, Eva1a, Fabp5, Fads6, Fam114a1, Fam117a, Fam149a, Fam217b, Fam234b, Fars2, Fbn2, Fgfr1, Fhl1, Fndc4,
Fxyd5, Galnt6, Galnt7, Garem2, Gbe1, Gfra1, Gfra4, Gja1, Gja3, Gjb2, Glud1, Gmpr2, Gng10, Gng11, Gng2, Gnpnat1, Golt1b, Gpm6b, Gpr155, Hpse, Hspa13, Ifi27, Ifi30, Ifih1, Igf2r,
Igfbp7, Ikzf2, Iqgap2, Islr, Isoc1, Itgb3, Jup, Kat2a, Kcnj10, Kdelr3, Khk, Kitl, Lama3, Lpcat3, Lyplal1, Bap1, Map1b, Map3k15, Mapk1ip1l, Mbnl3, Megf6, Mertk, Mettl17, Mlkl, Mrpl19,
Mrps16, Myom1, Myrf, Ndrg2, Necap1, Neil2, Nfu1, Nid2, Nipal1, Nmnat2, Noazfp, Nop9, Nuggc, Nynrin, Olfm2, Oplah, Osgep, Oxa1l, P3h1, P3h3, P4hb, Paqr8, Patj, Pde3a, Pde4a,
Pdia4, Pdia5, Pdpn, Ggt1, Phf7, Polr3a, Polr3d, Pou3f1, Ppm1f, Prkcd, Prkcz, Prxl2a, Psme1, Ptpn3, Ptprd, Ptprg, Tns1, Rab11fip4, Ralgps2, Rassf5, Rbsn, Rcbtb1, Rhox5, Rorb, Rpl15,
Rpl24, Rpn1, Rpp14, Rps6ka1, Rtl6, Rtraf, S100a16, S100a4, S100b, Satb1, Sec14l2, Sec24c, Sec24d, Sec31a, Sec61a1, Selenbp1, Sema4f, Septin5, Serpine2, Setd5, Slain1, Slc22a17, Slc25a37, Slc7a8, Slit2,
Slit3, Smim1, Smyd5, Sorbs2, Spcs3, Srl, Srrm4, Stk26, Stox2, Suclg1, Sync, Syt4, Sytl4, Tagln, Tcf7, Tdrkh, Tead2, Tent5a, Tfg, Tgds, Tiam1, Timcc, Tm9sf1, Tmem117, Tnfaip2,
Tnfrsf10b, Lcp1, Tpbg, Tprg1, Tram1l1, Trf, Trim25, Trim30a, Trim35, Ttc12, Tulp3, Txndc5, Ubac2, Usp11, Vdac2, Vldlr, Vps26c, Was, Xbp1, Zdhhc15, Zfhx4, Zfp493, Zfp820, Zfp9, Zfp980

Gene list: Acute Er-Rac1 P29S Melanocytes GSE118349 1
Study: GSE118349
